# BRD-K84421793_-666_A375_6.0_h_10.0_um

Organism: Homo sapiens
Source: Harmonizome dataset LINCS L1000 CMAP Signatures of Differentially Expressed Genes for Small Molecules
Set type: small molecule perturbation
Association: gene-small molecule associations by differential expression of gene following small molecule perturbation
Measurement: gene expression by L1000 assay

Increased expression (18):
- 1060P11.3
- ARHGEF2 (Rho/Rac guanine nucleotide exchange factor 2)
- CADM1 (cell adhesion molecule 1)
- CD200 (CD200 molecule)
- CD24 (CD24 molecule)
- CEMIP2 (cell migration inducing hyaluronidase 2)
- DDIT4 (DNA damage inducible transcript 4)
- DUSP4 (dual specificity phosphatase 4)
- EPRS1 (glutamyl-prolyl-tRNA synthetase 1)
- FN1 (fibronectin 1)
- FXYD6 (FXYD domain containing ion transport regulator 6)
- HERPUD1 (homocysteine inducible ER protein with ubiquitin like domain 1)
- NUPR1 (nuclear protein 1, transcriptional regulator)
- PCP4 (Purkinje cell protein 4)
- PLPP3 (phospholipid phosphatase 3)
- SHMT2 (serine hydroxymethyltransferase 2)
- STC2 (stanniocalcin 2)
- TFF3 (trefoil factor 3)

Decreased expression (7):
- ARHGDIB (Rho GDP dissociation inhibitor beta)
- CD59 (CD59 molecule (CD59 blood group))
- FABP7 (fatty acid binding protein 7)
- JADE2 (jade family PHD finger 2)
- NAT1 (N-acetyltransferase 1)
- PUDP (pseudouridine 5'-phosphatase)
- SLC4A4 (solute carrier family 4 member 4)
